CPC007 A375 24H-mls-0216981-10.0
Homo sapiens, Enrichr library LINCS L1000 Chem Pert

Set type: genes differentially expressed after treatment with a drug or compound
Resource: https://clue.io/

Up-regulated or higher (55):
- ABCA1 (ATP binding cassette subfamily A member 1)
- ABHD6 (abhydrolase domain containing 6, acylglycerol lipase)
- ADRA1A (adrenoceptor alpha 1A)
- AHNAK (AHNAK nucleoprotein)
- ALDH18A1 (aldehyde dehydrogenase 18 family member A1)
- ALDOB (aldolase, fructose-bisphosphate B)
- ANKRD12 (ankyrin repeat domain 12)
- ANXA2P1 (annexin A2 pseudogene 1)
- AP3S2 (adaptor related protein complex 3 subunit sigma 2)
- APEH (acylaminoacyl-peptide hydrolase)
- ARHGEF6 (Rac/Cdc42 guanine nucleotide exchange factor 6)
- ARMC9 (armadillo repeat containing 9)
- ASRGL1 (asparaginase and isoaspartyl peptidase 1)
- ATP5PF (ATP synthase peripheral stalk subunit F6)
- ATP6V1E1 (ATPase H+ transporting V1 subunit E1)
- AURKA (aurora kinase A)
- BAX (BCL2 associated X, apoptosis regulator)
- BMP7 (bone morphogenetic protein 7)
- C2CD5 (C2 calcium dependent domain containing 5)
- C6orf62 (chromosome 6 open reading frame 62)
- CASKIN2 (CASK interacting protein 2)
- CCDC30 (coiled-coil domain containing 30)
- CCL25 (C-C motif chemokine ligand 25)
- CD4 (CD4 molecule)
- CD7 (CD7 molecule)
- CD81 (CD81 molecule)
- CDH3 (cadherin 3)
- CDHR1 (cadherin related family member 1)
- CDKL3 (cyclin dependent kinase like 3)
- CEP97 (centrosomal protein 97)
- CLDN7 (claudin 7)
- CLN3 (CLN3 lysosomal/endosomal transmembrane protein, battenin)
- CPED1 (cadherin like and PC-esterase domain containing 1)
- CRTC1 (CREB regulated transcription coactivator 1)
- EDA (ectodysplasin A)
- EP300 (EP300 lysine acetyltransferase)
- ERLIN1 (ER lipid raft associated 1)
- ESR1 (estrogen receptor 1)
- FBXO9 (F-box protein 9)
- GJB3 (gap junction protein beta 3)
- GM2A (ganglioside GM2 activator)
- GPX1 (glutathione peroxidase 1)
- GRID2 (glutamate ionotropic receptor delta type subunit 2)
- IGSF3 (immunoglobulin superfamily member 3)
- ITGB5 (integrin subunit beta 5)
- MAST2 (microtubule associated serine/threonine kinase 2)
- OGFOD2 (2-oxoglutarate and iron dependent oxygenase domain containing 2)
- PIP4K2C (phosphatidylinositol-5-phosphate 4-kinase type 2 gamma)
- PTK2B (protein tyrosine kinase 2 beta)
- SEC23A (SEC23 homolog A, COPII component)
- SLC27A3 (solute carrier family 27 member 3)
- SMC1A (structural maintenance of chromosomes 1A)
- SYNGR3 (synaptogyrin 3)
- THAP11 (THAP domain containing 11)
- TMEM258 (transmembrane protein 258)

Down-regulated or lower (38):
- ZSCAN2 (zinc finger and SCAN domain containing 2)
- CD24 (CD24 molecule)
- EYA2 (EYA transcriptional coactivator and phosphatase 2)
- KIAA0319L (KIAA0319 like)
- CLEC7A (C-type lectin domain containing 7A)
- L1CAM (L1 cell adhesion molecule)
- HBB (hemoglobin subunit beta)
- NR4A3 (nuclear receptor subfamily 4 group A member 3)
- CRYGC (crystallin gamma C)
- EIF5A (eukaryotic translation initiation factor 5A)
- CDC14B (cell division cycle 14B)
- PPP2R5D (protein phosphatase 2 regulatory subunit B'delta)
- ZXDC (ZXD family zinc finger C)
- SIKE1 (suppressor of IKBKE 1)
- DBI (diazepam binding inhibitor, acyl-CoA binding protein)
- RADX (RPA1 related single stranded DNA binding protein, X-linked)
- ZSCAN5A (zinc finger and SCAN domain containing 5A)
- ADGRE5 (adhesion G protein-coupled receptor E5)
- EAF2 (ELL associated factor 2)
- ADRB3 (adrenoceptor beta 3)
- ENOPH1 (enolase-phosphatase 1)
- TLE6 (TLE family member 6, subcortical maternal complex member)
- CRIPT (CXXC repeat containing interactor of PDZ3 domain)
- PTPN1 (protein tyrosine phosphatase non-receptor type 1)
- ARHGAP33 (Rho GTPase activating protein 33)
- EPHX2 (epoxide hydrolase 2)
- CRYGB (crystallin gamma B)
- ASPH (aspartate beta-hydroxylase)
- DSN1 (DSN1 component of MIS12 kinetochore complex)
- ATG9A (autophagy related 9A)
- CRYGA (crystallin gamma A)
- ZWILCH (zwilch kinetochore protein)
- ECPAS (Ecm29 proteasome adaptor and scaffold)
- CACYBP (calcyclin binding protein)
- NQO2 (N-ribosyldihydronicotinamide:quinone dehydrogenase 2)
- CNOT6 (CCR4-NOT transcription complex subunit 6)
- AGL (amylo-alpha-1,6-glucosidase and 4-alpha-glucanotransferase)
- GCAT (glycine C-acetyltransferase)
